# BRD-K63675182_-666_HT29_6.0_h_10.0_um

Organism: Homo sapiens
Source: Harmonizome dataset LINCS L1000 CMAP Signatures of Differentially Expressed Genes for Small Molecules
Set type: small molecule perturbation
Association: gene-small molecule associations by differential expression of gene following small molecule perturbation
Measurement: gene expression by L1000 assay

Increased expression (30):
LDLR, RNASE6, FADS1, SQLE, SC5D, LGR5, MAFF, OAT, TBC1D4, NSDHL, TACSTD2, HERPUD1, KCNK1, MYO6, CDH1, MAFB, SERINC5, POLR1D, DDIT4, DHCR7, INSIG1, HMGCR, HMGCS1, CYP51A1, JUND,
IDI1, MSMO1, TUBA1A, SCD, F13A1

Decreased expression (12):
- CA12 (carbonic anhydrase 12)
- CDK6 (cyclin dependent kinase 6)
- DUSP2 (dual specificity phosphatase 2)
- EIF5 (eukaryotic translation initiation factor 5)
- GMDS (GDP-mannose 4,6-dehydratase)
- HOXC10 (homeobox C10)
- ID1 (inhibitor of DNA binding 1)
- ITM2A (integral membrane protein 2A)
- MYRF (myelin regulatory factor)
- RGS2 (regulator of G protein signaling 2)
- SYT1 (synaptotagmin 1)
- TFF1 (trefoil factor 1)
